Organism: Homo sapiens
Source: Enrichr library RNAseq Automatic GEO Signatures Human
Set type: genes differentially expressed between conditions of a GEO RNA-seq study

Up-regulated or higher (250):
P4HA2, TNFRSF10B, GREB1, SERINC2, NFASC, CD70, CPA4, AUP1, ST8SIA4, HHAT, ACTA2, TGFA, ARFIP2, HAPLN1, ANKRD30BL, SUGCT, F2RL2, EEF1A2, PAPPA, TAF9, TPM1, DNAJC16, CCND2, MMP15, GDPD5,
UTP14A, SCARA5, IGFBP7, CEMIP, TIGAR, PPAN-P2RY11, MXD4, RP11-2C24.9, SMPD1, EDA2R, C11orf71, FABP4, COL5A1, TGFBR2, TBC1D2, LAMB3, P2RY11, MARCHF4, USP20, DDX49, PLEKHG6, NUDT16L1, KCNJ14, NOP2, FHL2,
MMP3, GASK1B, RAB39B, KLLN, DHX34, P4HA1, PMEPA1, SNAPC4, PLK3, INPP5D, NEURL4, ICAM1, PHLDA3, PES1, DUSP1, MAGEA2B, SESN2, TLN2, HES2, NTPCR, IL7R, BBS10, ENC1, PFDN5, EXOSC5,
FDXR, PRPF38B, PLCB4, CREBZF, VIPAS39, XPC, MCRIP2, CRLF1, MIMS2, UNC13A, CREB5, TOP3B, BASP1, ALDOC, EGR1, DMBT1, SORBS2, SGCZ, PLK2, DAPK1, PPME1, MDM2, FAS, STMN3, PGPEP1,
GPRC5D, ISG15, COL12A1, KLHDC7A, BMP1, ARHGDIB, BLOC1S2, FBXO10, XPNPEP3, NFS1, BLCAP, PAPSS2, SYNPO, SESN1, SAMD11, TENT5A, CHKB-CPT1B, WWC1, ADAMTS7, NECTIN4, TP53INP1, ASCC3, PTCHD4, TGFBI, DAPK3,
LIMA1, AC243687.1, SEMA3C, LACTB, SCG5, THBS1, PTPRU, PALLD, XXBAC-BPG32J3.22, SLC25A20, BP-21264C1.1, DRAM1, ATF3, ADAMTSL1, GPN2, DDB2, DPM3, PCDHB2, RND3, SYTL2, AEN, CCNG1, F11R, SMNDC1, PTGES2,
ZPR1, KLHL17, CDH10, ARID3A, ID3, PTGFRN, TAX1BP3, COL1A1, ZNF778, IGSF8, SERPINB7, PHPT1, CMBL, SCAND1, NPR3, ITGA2, PARL, RHBDL1, AOX1, INHBA, TUFT1, SERPINE1, MAPK13, PRAMEF1, HBEGF,
RRM2B, MAPK8IP1, NBPF11, GPNMB, GHDC, LPAR1, TCTA, CITED2, KDM4B, SIRT7, P3H2, BTG2, RTL8A, PRKAB2, RBMS2, DDX23, COL16A1, APOBEC3C, IGBP1, COL5A2, GMIP, KRT8P12, TP53I3, ZMIZ2, ZNF219,
RIMBP3C, CLASRP, WASHC2A, TXNIP, RPS27L, UAP1L1, PRPF3, STK11IP, NNMT, S1PR1, SLAMF7, C22orf23, RP11-357K9.2, GSTT2B, ALS2CL, POLDIP3, CLDN1, ELFN2, CD79B, YTHDC2, ZMAT3, WASHC2C, DGKA, UFM1, CYFIP2,
TNIK, TRIP6, RP11-611O2.3, A3GALT2, FMC1, HBE1, EFEMP1, GADD45A, CDKN1A, TM7SF3, BBC3, ARRDC4, ATP6V0A1, ZNF202, PRTG, ANKRD1, CA9, TRIAP1, PRP4K, LONRF2, HK2, GDF15, IL17RD, BAX, CH17-431G21.1

Down-regulated or lower (250):
ACP2, ACTR1B, AL589743.1, ALDH16A1, ANKHD1-EIF4EBP3, ANKRD36C, ANLN, ANP32E, ANPEP, ANTXR2, ARHGAP11A, ARHGAP11B, ARL6IP1, ARPIN, ASF1B, ASPM, ATAD2, ATAD5, ATP11A, AURKB, B4GALNT1, BARD1, BRCA1, BRCA2, BRIP1,
C18orf54, CCDC144NL, CCNA2, CCNE2, CCNF, CDC25B, CDC25C, CDC45, CDC6, CDCA2, CDCA3, CDCA4, CDK1, CENPA, CENPE, CENPF, CENPH, CENPI, CENPU, CEP128, CEP152, CEP55, CEP78, CH17-258A22.4, CHAF1A,
CIP2A, CIT, CKAP2L, CLMN, CLSPN, COL6A1, COL6A2, COL6A3, CRYBG1, CYB561A3, DCK, DEPDC1, DEPDC1B, DIAPH3, DSN1, DTL, DYNC2H1, DYNC2I2, E2F1, E2F2, E2F8, EEF2K, ERCC6L, ERRFI1, ESCO2,
ESPL1, EXO1, FAM111B, FANCA, FANCD2, FANCI, FAR2P1, FBXO43, FBXO5, FIGNL1, FIRRM, FLG, FOXM1, FPGS, FZD1, GGCX, GINS1, GINS4, GNG4, GTSE1, H1-1, H1-3, H1-4, H1-5, H2AC11,
H2AC12, H2AC14, H2AC17, H2AC19, H2AC20, H2AC25, H2AC4, H2AC8, H2AX, H2BC10, H2BC11, H2BC13, H2BC14, H2BC15, H2BC17, H2BC18, H2BC26, H2BC3, H2BC4, H2BC7, H2BC8, H2BC9, H3C1, H3C10, H3C12,
H3C13, H3C14, H3C15, H3C3, H3C4, H3C7, H3C8, H4C1, H4C14, H4C4, H4C6, H4C8, H4C9, HAUS5, HDHD2, HELLS, HGH1, HJURP, HMGB2, HMMR, HOOK3, HPS1, INSIG1, IQGAP3, ITGA3,
KATNAL1, KCTD15, KIF11, KIF14, KIF15, KIF18B, KIF20A, KIF20B, KIF23, KIF2C, KIF4A, KIFC1, KNL1, KNTC1, LIG1, LMNB1, LNPK, LOC102724560, MAGED1, MCM10, MCM3, MCM4, MCM5, MCM6, MCM7,
MCM8, MIS18BP1, MKI67, MTMR9, MXRA8, MYBL2, NAGA, NCAPG, NCAPG2, NCAPH, NEIL3, NEK2, NRSN2, NT5C, NUF2, NUSAP1, ORC1, PAQR4, PBK, PHF2P2, PHTF2, PI4K2B, PIGN, PIGQ, PKMYT1,
PLA2G12A, PLK4, POC1A, POLA1, POLA2, POLD1, POLD3, POLQ, PRC1, PRR11, PUS7, RAD51, RAD54L, RBL1, RECQL4, RFC5, RMI1, RP1-34B20.21, RP11-298I3.5, RRM2, RTKN2, SACK1D, SGO1, SLC16A7, SLC25A10,
SLC25A40, SLC7A11, SLF2, SLFN11, SPC24, STIL, STMN1, SYNE2, TAF15, TCF19, THOC6, TIMELESS, TK1, TMEM106C, TOP2A, TROAP, UGGT2, UHRF1, USP24P1, WDHD1, WDR62, WDR76, XRN1, ZDHHC2, ZNF367

Gene set: Palbociclib Gsk3326595 A375 Palbociclib Gsk Rnaseq GSE133568 1
Study: GSE133568
